Organism: Homo sapiens
Source: Harmonizome dataset LINCS L1000 CMAP Signatures of Differentially Expressed Genes for Small Molecules
Set type: small molecule perturbation
Association: gene-small molecule associations by differential expression of gene following small molecule perturbation
Measurement: gene expression by L1000 assay

Increased expression (251):
1060P11.3, AAMDC, ABAT, ABCG2, ABHD3, ACOT7, ADAM9, ADD3, ADK, ADRB2, AGT, AKR1B10, ALDOB, ALDOC, ANGPT1, ANOS1, AREG, ARHGAP29, ARL3, ATF3, ATOX1, ATP1B1, ATP6V1D, BAMBI, BBX,
BTG2, CA2, CALCOCO2, CALM1, CAMK2N1, CAP1, CCND3, CCNG2, CD24, CDH1, CDK7, CDKN1A, CDKN1C, CETN2, CHKA, CHN2, CIB1, CLDND1, CLU, COG5, COL9A3, CPD, CPVL, CRLF1, CTNNAL1,
CTR9, CYB5R1, CYFIP2, DCN, DDIT4, DHCR7, DHRS2, DLK1, DNAJB1, DNAJC6, DRC9, DUSP14, DUSP5, EAF2, EDNRB, ELOVL5, ENAH, ENPP1, ESYT1, EZR, F11R, FAM107A, FAM117A, FDFT1, FGD6,
FKBP1B, FN1, FOSB, FOXO4, FUCA1, FYN, G6PD, GADD45B, GALE, GALNT10, GATM, GLA, GLRX, GNAI2, GOLGA7, GPRC5A, GPX3, H1-2, HEBP1, HECA, HES1, HIBCH, HMGCR, HS3ST2, HSD17B12,
HSDL2, HSP90AB1, HSPA1A, HTATIP2, ID2, IDI1, IER5, IFI27, IFI6, IFT20, IFT57, IGFBP5, INHBA, INSIG1, ITM2A, JAK1, JPT1, KLF6, L1CAM, LGALS1, LGALS4, LIPA, LPIN1, LTA4H, MAB21L2,
MAGEB2, MAN2A1, MAP1LC3B, MAPRE2, MBNL2, MBP, ME1, ME2, MGST3, MLEC, MLF1, MPP1, MSMO1, MTUS1, NDUFA2, NECTIN3, NET1, NEU1, NHERF1, NOSIP, NPC1, NQO2, NR4A2, NR4A3, NUP93,
OAT, OSBPL3, PAPSS1, PBX1, PBXIP1, PCDH17, PDE6D, PDPK1, PEG10, PEG3, PEX3, PLA2G15, PNP, PPP1R3C, PRAF2, PRDX1, PRKAR2B, PRKCD, PRKCZ, PRRG1, PRSS2, PRSS3, PTGER4, RAB11FIP1, RAD9A,
RBP1, RGS16, RGS2, RHOBTB3, RND1, RPS6KA1, RTN3, SAT1, SCML1, SDC4, SEPTIN6, SERPINA3, SERPINA5, SERPINB9, SERPINE2, SERPINI1, SFN, SGMS1, SH3BGRL3, SH3BP5, SKAP2, SKP1, SLC1A1, SMAD7, SNN,
SOX4, SOX9, SPAG9, SPARC, SPINK2, SPTAN1, SRGN, SST, STAB1, STK17A, STOM, STXBP1, SULT1C2, TAC1, TAX1BP1, TBPL1, TGFBR2, TIPARP, TKTL1, TLE4, TMEM255A, TMEM41B, TNFAIP3, TOB1, TPST2,
TRIM36, TSPAN13, TSPAN7, TUBA1A, TUBB2A, TUBB2B, TUBB3, TUFT1, TWF2, TXNIP, UCHL3, UCP2, VAT1, VCL, VIM, VNN1, VWA5A, WDR47, WFS1, WIPI1, ZBED2, ZFP36, ZFP36L1, ZNF277, ZNF331,
ZNF654

Decreased expression (211):
CA12, SF3B3, STEAP3, COMT, ZNF512B, DCTD, CCL19, PAF1, POU2AF1, MBD3, NUP62, POSTN, NUP50, PTGIS, GSPT2, ZHX2, JADE2, BCAS3, ADORA2B, TLK2, KRCC1, TOP2A, GALNT12, GATAD1, EGFL6,
ATF5, CXCL14, C1RL, PDGFA, ENPP2, HNRNPH1, C1R, MRPL15, YBX3, FASN, DHX30, NNMT, REPIN1, HOXB2, FBXW4, PIK3C2B, C1QBP, ING3, ALDH5A1, TBC1D9, PGLS, HDGF, SUV39H1, STEAP1, FOLH1,
FZD10, C2CD5, HMGB2, MYC, OBSL1, PARP2, SMAGP, MZT2A, BDH1, GEMIN4, LOX, ZC3H4, PPP4R3A, UBE2C, KEAP1, FOXM1, GABRP, GTF3A, EXOSC4, N4BP2L2, TRIB1, LY6E, PAK4, KCTD15, MTARC1,
RRS1, RCN1, UFC1, PRR7, PER2, SORBS3, DUSP3, SETD1B, TLK1, RABEP2, ZMYM2, USP7, ALDH1A3, IRAK1, KRT23, GSAP, SPOCK1, HNRNPAB, PDE4A, TNS3, MUC4, PMF1, PFDN4, LMNB1, TPBG,
TLCD3A, AKAP8, KRT17, KRT15, NBN, NLRX1, MTMR1, GALNT7, USP22, TRIM29, CYREN, BIRC5, ALDH3A1, CBR3, MAZ, SLC25A6, LOC100505650, CEBPD, NME4, SPAG7, IL1R1, ECPAS, SCGB2A1, MSMB, FXYD3,
ABCC4, PUF60, NSD2, AQP3, TACSTD2, ANP32B, BCL11A, MPDU1, YWHAE, C1orf116, FANCL, ECT2, CD163, HMGB1, PLK1, DNPH1, DKK1, CAST, SNRPE, PSMD7, AUTS2, TFAP2C, LOXL1, LCMT2, SCGB1D2,
IGFBP3, TP53, MZT2B, ATF1, GPNMB, EIF5A, SLC7A1, CKAP4, MUC16, MRPL57, COPS7A, SPRY2, GTSE1, ACKR3, LTF, SLC35E2B, SINHCAF, MTA1, MLPH, CTSL, PATZ1, TCERG1, ADAM12, SPDEF, MRPS18B,
MMP7, SENP6, TYMS, KLK2, RAD23A, CCNA2, NSMAF, SUMO3, KPNB1, IGF1R, SON, GPX2, SEC22B, RPIA, PEMT, C1S, ANP32A, ENSA, CDK2AP1, CHD3, LRRC41, HIGD2A, SPR, SLC19A1, EXOSC8,
CENPA, FAIM, HOXB7, MRM2, SLC5A3, KIF20A, DACH1, EIF2S3, CPE, MSL1, ZFP64

Gene set: BRD-K69840642_HDAC6 inhibitor ISOX_VCAP_6.0_h_10.0_um
